# Nurr1 Substantia nigra dopaminergic neurons conditional Knockout GSE42912

Organism: Mus musculus
Source: Enrichr library RNA-Seq Disease Gene and Drug Signatures from GEO
Set type: genes differentially expressed between conditions of a GEO RNA-seq study
Resource: http://www.ncbi.nlm.nih.gov/geo/

Up-regulated or higher (497):
Chl1, Dnm1, Snhg11, Mrpl41, Lars1, mt-Nd3, Tmsb4x, Dnaja2, Mgat3, Pdp1, Syngr1, Lgi2, Usp9x, Psip1, Ppp2ca, Tor1aip1, Kcnd3, Phtf1, Chd6, Nrxn3, Zbtb38, Syt13, Stmn1, Gnas, Rufy3,
Atrx, Pclo, Elp2, Fnbp4, Ppp3cb, Dzank1, Usp29, Cstf2, Cep70, Prrg3, Mapk8, Cds1, Prmt2, Zc3h11a, Ltbp1, Cct2, Ttyh1, Chfr, Gprasp2, Tmem25, Mmachc, Nptn, Nktr, Akap8, Gpr158,
Jak1, Tia1, Brd10, Ist1, Nap1l1, Ift20, Sub1, Gpm6a, Dlg3, Hecw1, Dnmt3a, Dgke, Tulp1, Mtf2, Kcnc2, Cnot10, Scai, Sgip1, Cpeb4, Spats2l, Wdr7, Hook1, Zc3h7a, Lmo4, Camk2n1,
Erbb4, Epha5, Olfm3, Sv2b, Hnrnpu, Osbpl9, Rbm4b, Zfp638, Cers4, Gria2, App, Clstn2, Slc12a5, Eml5, Zim1, Dnajc5, Large1, Gzf1, Krit1, Tardbp, Herc1, Rbbp6, Ap1ar, Csmd1, Tm9sf3,
Disp2, Scn2a, Mkln1, Myo5a, Nipsnap1, Polr2m, Atp6ap2, Hnrnpdl, Mapk1, Fam8a1, Vbp1, Atp11b, Slc4a3, Opa1, Ccdc39, Synj1, Aplp1, Napg, Usp45, Bod1l, Strbp, Scn1a, Zranb2, Slc6a6, Timp2,
Epha4, Gm37102, Gphn, Celf2, Srpk1, Snap91, Prkcb, Rev3l, Stau2, Bzw1, Rpl35rt, Kif3c, Trim44, Zmiz1, Ddx17, Clip1, Grm5, Apba1, Glrb, Ids, Spag9, Cpne7, Hnrnpa3, Spin1, Atl1,
Pex2, Usp48, Mapre2, Miga1, Ptbp2, Aak1, Atp1b1, Rock2, Gm10288, Ptpre, Cog6, Srek1, Tpr, Ankrd11, Atp1a3, Pbx3, Rbm3, Scg5, Arf3, Kif21a, Cxxc4, Bltp2, Fah, Tcf25, mt-Nd1,
Pja2, Ttc39b, Fam217b, Strn3, 6820431F20Rik, Ubr1, Sema6d, Myh10, Gm7336, Dock10, Ppp3ca, Rnf11, Pcdha4, Mindy2, Lrp11, Lrrtm2, Sirpa, Pfkm, Rbms3, Dync1li2, Slc4a10, Ppp2r1a, Chrnb2, Ddhd1, BC005537,
Serinc1, Ppip5k2, Stxbp1, Kcns3, Capza1, Huwe1, Tenm2, Pcdh10, Ckmt1, Tuba4a, Nrxn1, GM21897, Pura, U2surp, Amy1, Uggt2, Chuk, Fbxo38, Ttc14, Tspan7, Nr1d2, Smarca5, Ube2b, Nt5dc3, Tmem47,
Zcchc18, Ate1, Adam23, Atp2a2, Tub, Srsf6, Bptf, Chrnb3, Ubr3, Rsrp1, Etnk1, Ndufaf7, Rab3b, Pcp4, Zcchc7, Ica1l, Rock1, Gm29216, Uqcrh, Cpeb1, mt-Atp6, Cdc50a, Grb10, Got1, Adcy1,
Eno2, Hjurp, Fam120a, Far1, Lpin2, Lpcat1, Mdm4, Arl8a, Kif2a, Cd46, Col11a1, Trip12, Gprasp1, Pak3, BC005561, Nr4a2, Wdr31, Ugcg, Dnajc10, Map9, Slc1a2, Slc35f1, Anks1b, Matr3, Oga,
Nalcn, Cyfip2, Ubqln2, Rgs4, Celf1, Camta1, Prkce, Srsf5, Gm4631, Ctsb, mt-Nd6, Bmerb1, Ssh2, Aff4, Tasor, Hycc2, Reep1, Abr, GM21962, Tnrc6a, Mdn1, Hdac3, Dmxl2, Mfn1, Pnn,
Pnisr, Retreg1, Lrpprc, Prkca, Pcbp2, Maco1, Ttc3, Ints6l, Sox6, Fktn, Hnrnpa2b1, Hnrnph1, Slc5a5, Unc80, Ccnt2, Serinc3, Tomm5, Bcl2l2, ADSS, Ogfrl1, Setd3, Scn3a, Zfyve27, Akap11, Sorbs2,
Scamp1, Rps3, Fry, Vapa, Trpm7, Lrrc40, Prpsap1, Stx3, Elavl2, Ppfia4, Rpl4, Stox2, Zeb1, Jpt2, Zfhx3, Eif4enif1, Ptprz1, Rbm39, Rab15, Ppig, Pkm, Fnbp1l, Srsf11, B4galt6, Rgs11,
Nyap2, Ddx3x, AC182748, Pfkp, Pisd, Sorl1, Zfp280d, Atp2b2, Mapk11, Camk2b, Pgm2l1, Gm17132, Fam168a, Ddx5, Ubb-ps, Maged1, Rps27rt, Plekha5, Ubr5, Rps7-ps3, Gabbr2, Eif5, Dnaja1, Rab2a, Ndrg4,
Dock7, Trim9, Nsd2, Tanc2, Phldb2, Ogt, Trim35, Cdh11, Cnih1, Sf3b1, Sv2a, Clstn1, Peg3, Syt4, Araf, Pfn2, Rpl27-ps3, Chd2, Wsb1, Tspyl4, Ptgds, Adgrb3, Atp1b3, Dner, Atp6v0d1,
Lgi1, Saa3, Tmem181a, Nedd4, Ctsa, Gabra1, Ptpn4, Gm42669, Pvalb, Rab6b, mt-Co3, Slc20a1, Ndrg3, Pcdh15, Tmx2, Tmem178b, Rasgrf2, Dpp10, Ube3a, Ssbp2, Cntn1, Chd9, Plcb4, Hsp90ab1, Smim13,
Tmx4, Luc7l3, Tomm20, Kcnq2, Sms, Gm42927, Ier3ip1, Ahsa2, Golga3, Zfand5, Col25a1, Aldh1a1, Abca5, Sh3gl2, Rnf14, Adcy2, Robo2, Kif5c, Myef2, Frrs1l, Mfn2, Pcid2, Slc6a1, Cdkl2, Megf9,
Sqstm1, Mycbp2, Setdb1, Clk1, Ccdc88a, Cep57, Gcc2, Ubr4, Phyhipl, Gm21769, Srgap2, Tcaf1, Myt1l, Ina, Phf24, Ndfip2, Nrbp2, Rb1cc1, 6430548M08Rik, Ank2, Cadps, mt-Co2, Hsp90b1, Tmeff1, Dnm1l,
Srrm1, Bap1, Lias, Rtcb, Cacna1b, Elmod1, Vamp2, Ltn1, Tfrc, Slc38a2, Map7d2, Jmjd1c, Mbnl2, Rbm25, Usp33, Eif4a2, Coxfa4, Eif4b, Bclaf1, Zdhhc20, Plekha6, Gad1

Down-regulated or lower (498):
Gm28438, Mpc1, Rpl31, mt-Co1, Morf4l1, Ndufb11, Mettl3, Tkt, Nmt2, Vat1l, Tubb4a, St13, Clasp2, Acly, Rpl3, F2r, Tuba1a, Slc6a3, Ndufa3, Emc4, Uchl5, Ndufa2, Mrpl28, Hspbp1, H3f3a,
Rap1gap, Snap47, Dpysl2, Rps9, Glrx3, Guk1, Rpl24, Drp2, Stmn3, Med28, Scg2, Dctn3, Tecr, Paip1, Cfl1, Pebp1, Morf4l2, Sncg, Itm2b, Uqcr11, Ndufs5, Edf1, Grip2, Laptm4b, Mal,
Anxa5, Ly6h, Poldip2, Rplp1, Gm12671, Hspa8, Aldoc, Cdh13, Tpt1, Gsk3b, Aco2, Fasn, Hmgn3, Prune2, Aatk, Cox8a, Rpl21, Snca, Bcas1, Lrrc8a, Lgmn, Cisd1, Ubl5, Bsg, Actb,
Rpsa-ps10, Cbx3, AC152063, Vps29, Selenom, Skp1, Rps19, Gm13722, Arhgef40, Tm2d3, Cst3, Ddb1, Akap8l, Arl2, Rpl36, Snf8, Ndufv2, Anapc11, Gm7536, Tmed9, Ccdc124, Cd81, Acot7, Tuba1b, Rheb,
Trf, Cyc1, Faim2, Tceal3, Bex2, Mat2a, Nfe2l1, Snx3, Cct7, Gng3, Aldoa, Mien1, Jpt1, Slc22a17, AI413582, Amotl1, Atp5po, Rraga, Tubb4b, Ociad1, Lamtor4, Gm12918, Fkbp1a, Rtl1, Rpl37rt,
Rpl15, Chga, Gnb1, Eno1, Lztr1, Matk, Chrna6, Prdx2, Tmbim4, Kctd3, Ywhaz, Pdcd4, Akr1a1, Reep5, Pomp, Ckb, Chchd2, Sod1, Eif2a, Eef1a1, GM20678, Eif5a, Rab3a, Selenop, Abca2,
Hba-a1, Ppia, Ftl1, Sparc, Srsf2, Emc7, Myl6, Got2, Cep89, Ndufb8, Izumo4, Sqle, Rplp0, Th, Atp5pd, Oprk1, Grcc10, Esd, Ctnnb1, Dad1, Slc10a4, Rpl26, Atp6ap1, Arglu1, Etv5,
Cox7a2, Vamp3, Syngr3, Slc25a5, Cldn11, Cox7b, Selenok, Uqcrc2, Ndufb7, Pea15a, Uqcc2, Elob, Tubb2a, Bhlhe41, Psmd4, Gstm5, Arhgef9, Selenow, Marf1, Ncaph2, Eml2, Dynll1, Atp5mg, Ndufab1, Arpc1a,
Ndufs7, Nnat, Vdac1, Snrpn, Mea1, Cnp, Haghl, Tomm6, Nwd2, Hint1, Ubc, Fdft1, Nudc, Cox4i1, Tmem59, Actr10, Rpl18, Ca2, Rpsa, Elp5, Plekhb1, Cplx2, Gabarapl1, Syt1, Oaz1,
Mif, Ptprs, Apoe, Ahi1, Tubb3, Rpl41, H2-T23, Cox5a, Dhcr24, Mpv17l, Uchl1, Magee1, Puf60, Fez1, Eif4a1, Stmn4, Nipsnap2, Mobp, Zcchc17, Hsp90aa1, Mt1, Sphkap, Ywhae, Ran, Psmc5,
Wdr18, Vti1b, Antkmt, Bsn, Lbh, Zfp488, Map1lc3b, B3galt1, Prxl2b, Ubb, Ndufb6, Atp5f1d, Tmem72, Cltb, Cope, Atp5mc3, Ndufc2, Rpl37a, Gabbr1, Acat2, Insig1, Lrrc17, Pam, Ap2m1, Rrp1,
Srp9, Akr1b1, Stmn2, Tmsb10, Npdc1, Pfn1, Aamp, Tmem130, Unc13d, Rgs2, Oxct1, Alpk2, Klc1, Slc25a3, Adam22, Cadm2, Nedd8, Fabp5, Fdps, Cox6b1, Atp6v0b, Clta, Hmgcs1, Sv2c, Atp5mc1,
Gcn1, Fabp3, Pld3, Gsta4, Gap43, Rpl13, Ndufa13, Ndrg2, Mtrnr2l7, Ing4, Fau, Nfasc, Mrps12, Tspan6, Calm1, Mog, Pex5l, Mdh1, Nme1, Rpl8, Rpl38, Omg, Rab3c, Acot13, Rpl6,
Msi2, Chrna4, Carmil3, mt-Nd2, Zwint, Gm29666, Qdpr, Rpl27a, Ugt8a, Pde2a, Ndnf, Hsd17b12, Cox5b, Spcs1, Sfxn5, Tcea2, Mlf2, Pgrmc1, Syt11, Mtch1, Tapbpl, Cdv3, Fkbp2, Vcp, Srrm2,
Slc6a11, Atp9a, Tpi1, Ywhaq, Caly, Clpp, Sparcl1, Sdcbp, Sdhb, Bex3, Gnb2, Thra, Ndufa6, Agk, Sod2, Ndn, Mt3, Ret, Plp1, Bex1, Lars2, mt-Nd5, Agpat4, Ldhb, Cplx1,
Itm2c, Ddit3, Smdt1, Arl6ip1, Micu3, Gnaq, Ddc, Atrip, Rps2, Taldo1, Enpp5, Atp1a2, Dbndd2, Arf1, Rack1, Slc18a2, Saraf, Tbcb, Tagln3, Ndufb2, Agt, Psma3, Ndufa12, Tmem214, Gbf1,
Churc1, Tubb2b, Atp6v0e2, Jagn1, Serpine2, Rps29, AW551984, Prkn, Eeig2, Fth1, Slc3a2, Atp5f1b, Spag7, Eif1, Rabac1, Snrnp70, Clu, Atp6v0c, Hbb-bt, Gabarap, Dynll2, Mrpl12, Clk4, Rps13, Romo1,
Tonsl, Uba52, Syt5, Calr, Ap2a2, Ndufa9, Trmt112, Slc25a4, Atp6v1g1, Dlk1, Actg1, Scn3b, Cox6a1, Mbp, Gsn, Gapdh, Psmd8, Atp5f1a, Psap, Arpc3, Dynlrb1, Tspan3, H3f3b, Rps5, mt-Cytb,
Dlg1, Mpc2, Lix1, Psmb5, Ctsd, Map4, Prdx1, Gucy2c, Ap2s1, Srp14, Ndufv1, Calm3, Twf1, Msmo1, Hspe1, Clptm1l, Pin1, Atp6v1f, Scd2, Timm13, Cpe, Map1b, Cltc, Pitpnm1, Cystm1,
Psmc2, Rps14, Bin1, Rps10, Ntsr1, mt-Nd4, Ppdpf, Laptm4a, Uqcrc1, Impact, Pgk1, Ndufb10, Fis1, Capzb, Gpx4, Ptov1, H2-T7, Snap25, Pfdn2, Naca, Ywhag, Gm10359, Mtch2

Study: GSE42912
